# CRCGN016_MCF10A.WT.HP_24H:N02

Organism: Homo sapiens
Source: Harmonizome dataset Carcinogenome Chemical Perturbation Carcinogenicity Signatures
Set type: small molecule perturbation
Association: gene-small molecule perturbation associations by differential expression of gene following small molecule perturbation
Measurement: gene expression by L1000 assay

benzene 32.77 um perturbation at 24 h in MCF10A.WT.HP (Carcinogenome)

Increased expression (73):
AGL, HMOX1, CASP2, TBX2, MTA2, C5, PACSIN3, NR1H2, LGMN, RNF125, YTHDF1, ZNF35, MKNK1, LYN, ISYNA1, RLBP1, FRS2, KLHL11, SRC, ZNF124, ANKRD44, ZNF221, FAM76A, MEGF8, THSD4,
CNPY3, LY6G5C, KCNA1, NCR3, NFKBIE, FABP6, PRR7, SLC5A6, STK17B, PMFBP1, SCN2A, PDE6B, CCDC33, LPAR3, TLR6, MDM4, IPO13, SPTB, LRIG2, MRLN, TRIM46, MOCS3, NRSN2, RBBP5, RYR3,
GABRB2, ERN1, ZNF467, TRIM39-RPP21, AGO1, IL7, GPR4, BMP4, FPR3, PCDH12, DNMT3A, RAMP2, YPEL1, DSTYK, VWA1, CYP4B1, ACVR2B, TTYH1, P2RX7, SLC35A1, FOXH1, ABCB8, TENT5C

Decreased expression (25):
BASP1, KIF14, TNIP1, HACD3, UFM1, HMG20B, DNAJA3, BID, NSDHL, XPNPEP1, TSPAN3, MSMO1, ARHGAP12, MT1X, EXOSC8, SAA2, PRDX1, SUPT20H, TMSB4X, RPS6KA1, ITPRID2, COBL, NUP58, LSG1, ALDH18A1
